Set: AURKB knockdown 96h HEPG2
Species: Homo sapiens
Database: Enrichr library L1000 Kinase and GPCR Perturbations
Set type: genes differentially expressed after knockdown, knockout, mutation or overexpression of the named gene
Resource: https://clue.io/

Up-regulated or higher (300):
SIGLEC9, EPB41L4A-DT, HCRTR1, BTBD7, TRAF6, BIRC7, HIC2, CYP2A7P1, GPR4, NPFF, TBX10, OGFR, CHRNA4, ZNF155, TRAK1, PCDHGB6, DDO, PKD1L1-AS1, RNPEPL1, IRS4, GLP1R, KCNA4, RCE1, SLC12A4, FETUB,
IKBKB, PTCH2, NPAS1, SIGLEC7, POLG, OXT, MTCL2, ADRB1, S1PR2, MINDY2, MAG, IRAK4, FBXL8, CYTH1, CDK3, SCNN1D, MGAT5, ZNF224, APOBR, LOC100507164, EFR3B, OR10H1, SEPTIN4, EPHA3, TECTA,
SIM1, SLC16A8, SKIC3, CRYBG2, AFF3, LZTR1, PKD2L2, ZFTRAF1, FOSL2, HNF1A, BTNL3, NOVA2, LMX1B, BOK, PRDM16, FSTL3, CLCN1, TBX5, HECTD3, ZNF576, TRPV4, WNT8B, CFAP410, ESS2, MBL1P,
SERGEF, ZBTB7A, ONECUT1, KIF26B, G6PC2, SCN10A, PFKFB2, IBA57, ZNF407, PPP1R37, CTIF, PDIA2, DNAJC28, HOXD9, KCNQ1DN, HGC6.3, PCDH1, SIPA1, PEX16, KIF1C, LOC441601, CBARP, LILRP2, SLC5A5, FLJ13224,
ALPI, ARHGEF15, TPT1P8, RAPGEF3, FCHSD2, LOC145678, NRG2, RS1, NECTIN1, RASA3, POU3F4, TNS2, PRLH, OPRD1, ADAMTS13, CEMP1, NMUR1, MVK, MYL10, SMG5, ADGRB1, SLC61A1, NCR1, PDGFB, FBXO24,
ZFHX2, KCNJ5, PPIL2, ATP2B3, GIT2, UNC13A, DCTN6, RBM17, SEC14L4, MUC8, TBC1D29P, AGPAT2, OPRL1, CYTH3, CDKL5, DOCK5, KCNH4, PLOD3, TMEM212, SPSB3, LINC01565, IGH, CEP135, LY6G6E, PHLDB1,
LANCL2, TAOK2, TUSC2, CD180, CC2D1A, NEU3, C22orf31, TPSG1, KANK3, LFNG, KIR2DS1, KIF17, OR2H2, HEXA, TNXB, PIWIL2, HMOX2, RPL23AP53, AVPR2, CCDC57, SSTR5, THAP3, TAPT1, RHO, AZGP1P1,
GPR27, COQ8B, NCR2, TBX6, CROCC, EXOSC4, KRT3, ITFG1, MAP1LC3C, PDX1, CASP10, LPGAT1, PPP1R13L, PCSK6, SLC8B1, NOL12, NFKB2, NOL3, ATP10A, MAPK8IP3, H2AC18, LRRN2, ZNF696, RNLS, GBX2,
HOXB3, DIAPH2-AS1, MAGEL2, PRR34, CADM4, F12, LOC100294145, ARID4B, BTN2A3P, ALX3, NR2C1, PLAAT2, ZNF614, TUBB7P, CYP2D6, INHA, ADGRF1, NEU2, ECEL1, GRK3, SNAPC4, SLC26A1, MTMR8, NR6A1, PRY,
HTR7P1, AMN, CHRNE, NTF3, FGF17, ICOSLG, RNF139, DGCR6L, OPA3, PIK3C3, DLGAP4, ANKRD53, ABO, LZTS1, HOXA6, CRYGC, NKX2-8, RUNX2, MLL4, PAK1, PLCB2, SGK2, CFAP74, AAMDC, HTR1B,
LPAL2, DLX6, SOCS3, KRT8, PICALM, SLC9D1, AMHR2, MRTFA, ZNF692, GSTT4, RAB40C, ESRRA, PRR15L, AKAP5, MTHFR, MATK, PIGC, KLK14, ADAMTS8, SLC6A11, ARHGAP1, GPR135, INE1, PLD1, WNT11,
SNCG, KCNC3, PRDM11, SEMA3D, CAPN11, ASMTL-AS1, DNM2, NCOR2, TBX1, IFNA6, KIR3DX1, HNF4A, CASS4, RBMS2, BMP1, ARSD, GPT, ZPR1P1, PRMT2, KLHL1, TRPC7, TULP1, LINC00260, TACR1, NGB

Down-regulated or lower (300):
A4GNT AANAT ABCC9 ACOT11 ACSL6 ACTB ACTG1 ACTR8 ADAM7 ADCY10 AIPL1 AKAP8 ALDOA ASIC2 ASIP ATXN8OS AVL9 B4GALT2 BAIAP2L2 BBS7 BEGAIN BFSP2 BICRAL BPESC1 BRS3
BTG4 BTN1A1 C2CD5 C3orf36 CACNG2 CALCR CARF CCDC177 CDKAL1 CDKN2A-AS1 CFAP46 CHAT CHRNA6 CLEC4E CLSPN CMKLR1 CNTN6 COL19A1 COX10 CRHR1 CRISP1 CRYBA1 CUL3 CWF19L1 CYP2U1
DCAF17 DCC DDX28 DGKE DGUOK DLG2 DLGAP1 DMC1 DNAJC8 EDA EDDM3A EDRF1 EEF1A1 EEF1G EPHA5 EPM2A EPS15L1 ERCC2 EXOSC2 FAM186A FAM66D FAM76A FCGR1A FGF16 FOXD2
FOXN1 FSHR FSTL4 G3BP1 GABRG2 GABRG3 GARNL3 GDAP1 GFM1 GLP2R GNL3LP1 GP6 GPATCH4 GPR21 GPR3 GPR75 GPX5 GRIA4 GRIK3 H2AC16 H2AC4 H2BC13 H3C7 H4C13 H4C2
H4C4 HMCES HMGN5 HNRNPA3P1 HNRNPD HNRNPU HRH4 HS3ST3B1 HUWE1 IFNA21 IFNA7 IFNW1 IL4 IPO5 KCNA1 KCNE2 KCNJ10 KCNJ12 KCNV1 KIF24 KPLCE LATS1 LIMD1 LINC01558 LOC100093698
LOC100287483 LOC441204 LRAT LRCH1 MAGEB4 MAML3 MAP2K5 MAST1 MAT2B MCM3AP-AS1 MCMBP MED27 METTL5 MFAP3L MGAT4C MGC2889 MLNR MRPL57 MRPS18A MRPS18C MTOR MYO3A NDST3 NEK1 NFYC
NLE1 NLGN4Y NOC4L NOL10 NOP56 NPHP1 NPVF NRF1 NRXN1 NTNG1 NTSR1 NUDT7 NUP188 NUP88 NYX OPN1SW OR10H2 OR11A1 OR1E1 OR2J3 OR2S2 OR3A1 OR3A3 OR7A10 OR7A17
ORC5 OTUB1 OVOL2 P2RX2 PARD6B PAX1 PAX4 PCBP3 PCNA PDC PDSS1 PIK3R4 PLCH1 POLDIP3 POTEKP PPIA PRG3 PRKDC PRPSAP2 PRR3 PSMB5 PSMG1 RAD51B RBMX RBMY2FP
RFX3 RGSL1 RIC3 RNASEH1 RNF8 RORB RPA4 RPIA RPL13A RPL13P5 RPL23A RPL24 RPL27 RPL3 RPL30 RPL32 RPL34 RPL41 RPL7 RPL7A RPL9 RPLP0 RPLP1 RPN1 RPS10
RPS12 RPS15A RPS18 RPS24 RPS27 RPS3A RPS4X SCN11A SH3PXD2A SIVA1 SLC28A3 SLC35A1 SLC5A12 SLC68A1 SLC8A1 SMAD9 SNRNP200 SPAM1 SPATA6L SPIDR SSRP1 SSTR2 SSX2IP STAMBP SUMO1
SYNCRIP TAS2R4 TAS2R7 TBCD TBL1Y TESPA1 TEX15 THAP9 THTPA TIMM8A TMA16 TMEM11 TMEM59L TMEM8B TMOD2 TNFRSF4 TNNI3K TOP3A TPT1 TRAF2 TRAV8-3 TRMT9B TRPC3 TRPM3 TTC19
TTLL5 TUB U2SURP UBE2D2 ULK4 URB1 USH2A USP22 USP39 USP53 VIPR2 VWA7 WRAP53 ZCCHC4 ZFR2 ZNF142 ZNF221 ZNF286A ZNF287 ZNF343 ZNF510 ZNF550 ZNF835 ZNF839 ZSWIM1
